# LJP005 HS578T 3H-mitoxantrone-0.12

Organism: Homo sapiens
Source: Enrichr library LINCS L1000 Chem Pert
Set type: genes differentially expressed after treatment with a drug or compound
Resource: https://clue.io/

Up-regulated or higher (27):
ADIRF, AGL, AQP3, CFB, CTSW, GATM, GCLC, GLUL, HBB, HBD, LXN, MAN1A1, MAN2B1, MNDA, MPO, MTSS1, PKIA, S100A8, S100A9, S100P, SCYL3, SRGN, STOM, TENT5A, TMEM45A,
TNFSF10, TPST2

Down-regulated or lower (31):
HMG20B, CIT, DDIT4, HEPH, MEIS2, WWTR1, SCGB2A1, EREG, POSTN, TUBB2B, PIP, FOSL1, PARP2, TFF3, SCGB1D2, CCNF, PSRC1, CDC42EP3, TNC, SOBP, ANK2, RGS13, CEBPG, SFRP1, CLDN8,
LAMA3, AREG, CREB1, VCAN, CDCA4, AUTS2
